Set: Ixazomib citrate_NCI-H1573
Species: Homo sapiens
Database: Harmonizome dataset Tahoe Therapeutics Tahoe 100M Perturbation Atlas
Description: Ixazomib citrate perturbation in NCI-H1573 cell line (Tahoe Therapeutics)
Set type: drug perturbation
Association: gene-drug perturbation associations by differential expression of gene following drug perturbation
Measurement: gene expression by RNA-seq

Increased expression (100):
- MT2A (metallothionein 2A)
- MKI67 (marker of proliferation Ki-67)
- GPRC5A (G protein-coupled receptor class C group 5 member A)
- CES1 (carboxylesterase 1)
- AGO2 (argonaute RISC catalytic component 2)
- FTH1 (ferritin heavy chain 1)
- RPS3 (ribosomal protein S3)
- B2M (beta-2-microglobulin)
- RABGEF1 (RAB guanine nucleotide exchange factor 1)
- PTGS2 (prostaglandin-endoperoxide synthase 2)
- NAMPT (nicotinamide phosphoribosyltransferase)
- LAMC2 (laminin subunit gamma 2)
- ERRFI1 (ERBB receptor feedback inhibitor 1)
- CPE (carboxypeptidase E)
- TOP1 (DNA topoisomerase I)
- DSCAM (DS cell adhesion molecule)
- ASH1L (ASH1 like histone lysine methyltransferase)
- RPS6 (ribosomal protein S6)
- CYP24A1 (cytochrome P450 family 24 subfamily A member 1)
- KTN1 (kinectin 1)
- RUNX1 (RUNX family transcription factor 1)
- TAPBP (TAP binding protein)
- TMTC2 (transmembrane O-mannosyltransferase targeting cadherins 2)
- MCL1 (MCL1 apoptosis regulator, BCL2 family member)
- PPFIA1 (PPFI scaffold protein A1)
- CST3 (cystatin C)
- PCBP2 (poly(rC) binding protein 2)
- ELL2 (elongation factor for RNA polymerase II 2)
- PRRC2C (proline rich coiled-coil 2C)
- ELF3 (E74 like ETS transcription factor 3)
- PABPC1 (poly(A) binding protein cytoplasmic 1)
- TXNRD1 (thioredoxin reductase 1)
- CENPF (centromere protein F)
- JMJD1C (jumonji domain containing 1C)
- TMSB10 (thymosin beta 10)
- MYO1B (myosin IB)
- AREG (amphiregulin)
- NGLY1 (N-glycanase 1)
- CAMTA1 (calmodulin binding transcription activator 1)
- ECT2 (epithelial cell transforming 2)
- ARL6IP1 (ARL6 interacting reticulophagy regulator 1)
- RPL34 (ribosomal protein L34)
- CCNL1 (cyclin L1)
- RICTOR (RPTOR independent companion of MTOR complex 2)
- TBC1D22A (TBC1 domain family member 22A)
- DNAJC3 (DnaJ heat shock protein family (Hsp40) member C3)
- NR4A2 (nuclear receptor subfamily 4 group A member 2)
- TMF1 (TATA element modulatory factor 1)
- MGST1 (microsomal glutathione S-transferase 1)
- ANKRD12 (ankyrin repeat domain 12)
- BNIP3L (BCL2 interacting protein 3 like)
- TMBIM6 (transmembrane BAX inhibitor motif containing 6)
- ZBTB1 (zinc finger and BTB domain containing 1)
- MYH9 (myosin heavy chain 9)
- ZNF148 (zinc finger protein 148)
- NSUN6 (NOP2/Sun RNA methyltransferase 6)
- RTN4 (reticulon 4)
- ADAR (adenosine deaminase RNA specific)
- WDR26 (WD repeat domain 26)
- LRRFIP1 (LRR binding FLII interacting protein 1)
- HIVEP2 (HIVEP zinc finger 2)
- ROBO1 (roundabout guidance receptor 1)
- KIAA1217 (KIAA1217)
- MKNK2 (MAPK interacting serine/threonine kinase 2)
- LUC7L3 (LUC7 like 3 pre-mRNA splicing factor)
- BMP6 (bone morphogenetic protein 6)
- ITGA2 (integrin subunit alpha 2)
- PLAUR (plasminogen activator, urokinase receptor)
- MCTP1 (multiple C2 and transmembrane domain containing 1)
- ADAM17 (ADAM metallopeptidase domain 17)
- ANKRD17 (ankyrin repeat domain 17)
- MT1X (metallothionein 1X)
- ARL5B (ARF like GTPase 5B)
- KYNU (kynureninase)
- BIRC3 (baculoviral IAP repeat containing 3)
- CTNNA1 (catenin alpha 1)
- RNF19A (ring finger protein 19A, RBR E3 ubiquitin protein ligase)
- ZC3H11A (zinc finger CCCH-type containing 11A)
- ARRDC3 (arrestin domain containing 3)
- TMEM165 (transmembrane protein 165)
- RPS27 (ribosomal protein S27)
- ANKRD10 (ankyrin repeat domain 10)
- PNN (pinin, desmosome associated protein)
- JAK1 (Janus kinase 1)
- BIRC2 (baculoviral IAP repeat containing 2)
- SCLT1 (sodium channel and clathrin linker 1)
- N4BP2L2 (NEDD4 binding protein 2 like 2)
- PUM2 (pumilio RNA binding family member 2)
- UBE2D3 (ubiquitin conjugating enzyme E2 D3)
- EFNA5 (ephrin A5)
- CAPZA2 (capping actin protein of muscle Z-line subunit alpha 2)
- FZR1 (fizzy and cell division cycle 20 related 1)
- SYAP1 (synapse associated protein 1)
- KMT2A (lysine methyltransferase 2A)
- SENP5 (SUMO specific peptidase 5)
- SLC5A3 (solute carrier family 5 member 3)
- NDE1 (nudE neurodevelopment protein 1)
- SON (SON DNA and RNA binding protein)
- NPTN (neuroplastin)
- PTPN12 (protein tyrosine phosphatase non-receptor type 12)

Decreased expression (100):
- EGFR (epidermal growth factor receptor)
- THSD4 (thrombospondin type 1 domain containing 4)
- GAPDH (glyceraldehyde-3-phosphate dehydrogenase)
- ASPH (aspartate beta-hydroxylase)
- PTPRM (protein tyrosine phosphatase receptor type M)
- HSP90B1 (heat shock protein 90 beta family member 1)
- ERO1A (endoplasmic reticulum oxidoreductase 1 alpha)
- CEACAM6 (CEA cell adhesion molecule 6)
- CAV1 (caveolin 1)
- LMO7 (LIM domain 7)
- HSP90AA1 (heat shock protein 90 alpha family class A member 1)
- ANXA2 (annexin A2)
- PDE4D (phosphodiesterase 4D)
- CD55 (CD55 molecule (Cromer blood group))
- ACTG1 (actin gamma 1)
- ITGB1 (integrin subunit beta 1)
- HSPA5 (heat shock protein family A (Hsp70) member 5)
- FNDC3B (fibronectin type III domain containing 3B)
- CXCL8 (C-X-C motif chemokine ligand 8)
- PHLDB2 (pleckstrin homology like domain family B member 2)
- AKAP12 (A-kinase anchoring protein 12)
- SEMA4B (semaphorin 4B)
- AHNAK (AHNAK nucleoprotein)
- PM20D1 (peptidase M20 domain containing 1)
- NDRG1 (N-myc downstream regulated 1)
- LDHA (lactate dehydrogenase A)
- SMAD3 (SMAD family member 3)
- TANC2 (tetratricopeptide repeat, ankyrin repeat and coiled-coil containing 2)
- ENO1 (enolase 1)
- MYOF (myoferlin)
- KCNMA1 (potassium calcium-activated channel subfamily M alpha 1)
- IGFBP5 (insulin like growth factor binding protein 5)
- MACF1 (microtubule actin crosslinking factor 1)
- BZW1 (basic leucine zipper and W2 domains 1)
- EGR1 (early growth response 1)
- NPAS2 (neuronal PAS domain protein 2)
- AGAP1 (ArfGAP with GTPase domain, ankyrin repeat and PH domain 1)
- NHS (NHS actin remodeling regulator)
- KRT18 (keratin 18)
- MAP3K20 (mitogen-activated protein kinase kinase kinase 20)
- SQSTM1 (sequestosome 1)
- HERC4 (HECT and RLD domain containing E3 ubiquitin protein ligase 4)
- RNF213 (ring finger protein 213)
- AHNAK2 (AHNAK nucleoprotein 2)
- S100A10 (S100 calcium binding protein A10)
- RIMS2 (regulating synaptic membrane exocytosis 2)
- IMMP2L (inner mitochondrial membrane peptidase subunit 2)
- SCEL (sciellin)
- TPM4 (tropomyosin 4)
- MAML3 (mastermind like transcriptional coactivator 3)
- ABHD3 (abhydrolase domain containing 3, phospholipase)
- IGFBP3 (insulin like growth factor binding protein 3)
- LPP (LIM domain containing preferred translocation partner in lipoma)
- H1-0 (H1.0 linker histone)
- SUMF1 (sulfatase modifying factor 1)
- NCOA7 (nuclear receptor coactivator 7)
- CCND1 (cyclin D1)
- INTS6 (integrator complex subunit 6)
- TRIO (trio Rho guanine nucleotide exchange factor)
- RAB27B (RAB27B, member RAS oncogene family)
- KRT7 (keratin 7)
- MORF4L2 (mortality factor 4 like 2)
- TAS2R14 (taste 2 receptor member 14)
- CEACAM5 (CEA cell adhesion molecule 5)
- MBOAT2 (membrane bound glycerophospholipid O-acyltransferase 2)
- PKM (pyruvate kinase M1/2)
- JUN (Jun proto-oncogene, AP-1 transcription factor subunit)
- PDE8A (phosphodiesterase 8A)
- GBE1 (1,4-alpha-glucan branching enzyme 1)
- DSPP (dentin sialophosphoprotein)
- CEMIP (cell migration inducing hyaluronidase 1)
- HSP90AB1 (heat shock protein 90 alpha family class B member 1)
- ZSWIM6 (zinc finger SWIM-type containing 6)
- FLNB (filamin B)
- CUX1 (cut like homeobox 1)
- ABCC2 (ATP binding cassette subfamily C member 2)
- GRB10 (growth factor receptor bound protein 10)
- ABL2 (ABL proto-oncogene 2, non-receptor tyrosine kinase)
- MYL12A (myosin light chain 12A)
- SLC35F3 (solute carrier family 35 member F3)
- IGF1R (insulin like growth factor 1 receptor)
- DSG2 (desmoglein 2)
- SIPA1L2 (signal induced proliferation associated 1 like 2)
- CAV2 (caveolin 2)
- DENND5B (DENN domain containing 5B)
- NFKBIZ (NFKB inhibitor zeta)
- CLOCK (clock circadian regulator)
- HBP1 (HMG-box transcription factor 1)
- MYO5C (myosin VC)
- RAD51B (RAD51 paralog B)
- LRBA (LPS responsive beige-like anchor protein)
- FAM13A (family with sequence similarity 13 member A)
- RAB7A (RAB7A, member RAS oncogene family)
- SLC7A11 (solute carrier family 7 member 11)
- LARP1 (La ribonucleoprotein 1, translational regulator)
- GULP1 (GULP PTB domain containing engulfment adaptor 1)
- KRT8 (keratin 8)
- SEC31A (SEC31 homolog A, COPII component)
- UPP1 (uridine phosphorylase 1)
- RABGAP1L (RAB GTPase activating protein 1 like)
